CPC007 A549 24H-BRD-K95196255-10.0
Homo sapiens, Enrichr library LINCS L1000 Chem Pert

Set type: genes differentially expressed after treatment with a drug or compound
Resource: https://clue.io/

Up-regulated or higher (70):
BIRC2, AMDHD2, IDH2, BRAP, ANK1, OGT, ASCL1, ADAMTS8, ELP4, PIGF, NFX1, APOE, FAM163A, CPNE3, AP3S2, PMPCA, MDN1, ATXN10, NOX4, CLASP2, ZBTB35, TSEN2, RARB, LMF2, SHB,
GHR, ZYX, FZD9, NR2F6, GZMK, AK2, FAM135A, NKAPD1, CLCNKB, ATP2B2, ARHGAP35, ANAPC5, CYP2J2, ITGB3, CBLL1, CAPN1, GFAP, RASL10A, BEX4, HES1, FRS2, DPYSL4, ST3GAL6, AMOT, IGFBP2,
GATD3, ZSCAN12, ABHD5, BHMT, ALDH3A2, PNLIPRP2, IL16, KDSR, NR1H2, CDC42EP1, IGFBP1, CEP83, CD4, CALU, APOA1, AP2B1, CASP10, GADD45B, CMPK1, B9D2

Down-regulated or lower (37):
ALDH7A1, ARHGAP28, ARL1, ASXL2, C8A, C8orf44, CAPZA2, CASKIN2, CCL5, CCND3, CEACAM3, CLDN11, DDX5, DNAI2, DRP2, EHMT1, EID1, EIF6, GNPDA1, GPD2, IMPDH1, INPP1, KLHL35, LAMA3, LCK,
MEAK7, NHLRC2, NR2E3, PHC1, PLEKHH3, PROM1, PVR, TBC1D16, TBC1D4, TEP1, TM6SF1, URI1
